Set: estradiol-5205
Species: Homo sapiens
Database: Harmonizome dataset CMAP Signatures of Differentially Expressed Genes for Small Molecules
Set type: small molecule perturbation
Association: gene-small molecule associations by differential expression of gene following small molecule perturbation
Measurement: gene expression by microarray

Increased expression (100):
KLF2, HOXB2, SLC1A4, MS4A1, FLOT1, COL1A1, BLTP3B, UCHL1, SNCA, TNFRSF17, SUGP1, CD83, MAP3K8, MMP15, CLCN7, NUP214, GPR143, MYBL1, IL12RB1, SPAG6, CTBP2, ARHGAP33, RTEL1, CCDC6, C5AR2,
C3, IDS, FLJ22184, LOXL3, EGR3, SDC3, LPIN2, TUBB2B, MEGF9, MTCL2, FCMR, ADCK2, SLC48A1, LYL1, PLEKHO2, CALCR, RGS10, TENT5C, NPHS2, SFI1, CSPP1, DPF1, JAK2, ACOT11, TUBA3C,
JUN, ADAMTS12, ADGRE5, BICDL1, RGS12, TMPRSS15, MCAM, CHRNB1, OR12D2, MTMR7, CFAP70, TRIM21, ADGB, SLC6A6, YY2, PDLIM3, ZFP64, ASAP3, S100A7, PRKCE, GREB1L, APBB2, ACRV1, PLCH1, TPST2,
IL6ST, KIF26B, PKNOX2, KLRA1P, MBD1, ZNF862, PTGDR2, CDON, AZGP1, SLC16A1, PIN4, EZH1, AKAP4, ETV5, LMF2, CXCR2, XRCC4, BGN, SRF, CHAC1, ITPK1, PITX2, GPATCH4, SMG1, ARHGEF6

Decreased expression (97):
A4GALT, AAAS, ABHD4, ARPIN, BAG4, BAK1, BPGM, C1orf35, CCT6B, CEP170B, CFAP44, CLCN6, CLMN, CLSTN2, COX6A2, DDIT3, DNAL4, DVL1, DYSF, EFNA1, EPN3, ERCC4, FBRS, FBXL6, FBXO31,
FER, FSTL3, GALNT12, H2AC13, H2BC17, HLA-DRB1, HMBOX1, HOXC10, HOXC13, HSD17B1, IFIT1, IRF2BP1, IRF9, KCTD7, KIAA0513, KIF13B, LIN7B, MED15, MFSD12, MGC12488, MTA2, MTHFS, MXD3, NPIPB3, NUAK1,
OLFML3, OR2F1, PADI1, PDE6B, PIGL, PLEKHA2, PMM1, PNPLA6, PRELID3A, PRR15L, RAB3IL1, RASAL1, RNF43, RPGR, SCRN3, SELENOP, SEMA4A, SENP7, SERPINA3, SIX1, SLC16A10, SLIT2, SMR3A, SPRY2, STON1,
STRA6, SUPT3H, TAB1, THRAP3, TMEM121, TMEM53, TNS2, TOM1, TPRA1, TRAIP, TRAPPC14, TRAPPC6A, TRIM25, TRIM45, TUBG2, UPK3B, WDR91, XYLT1, ZBTB44, ZNF282, ZNF34, ZNF446
